# Spontaneous Hepatocellular C3Heb Fej GSE101818 2

Organism: Mus musculus
Source: Enrichr library RNAseq Automatic GEO Signatures Mouse
Set type: genes differentially expressed between conditions of a GEO RNA-seq study

Up-regulated or higher (250):
Anxa5, Rad51ap1, Prc1, Nusap1, Mafk, Hhipl2, Ttc39a, Apoa4, Cidec, Mki67, Cd34, Palmd, Btnl9, Ercc6l, Scd2, Ccdc120, Afp, Usp20, Cenpa, Tmem43, Hnf4g, Prr11, Kif2c, Mcm2, Nfkb2,
Rnf144a, Tnfsf13, Kctd17, Reep4, Jun, Fgd1, Foxm1, Ndrg1, St3gal2, Rell1, Kif22, Cyp3a57, Cdca3, Ecm2, Tpm1, Rbm12, Ubtd2, Pbk, Sgo2a, Sprr1a, Pdlim7, Tubb2a, Twf2, Acsl4, Dcbld1,
Ets2, 2510009E07Rik, Itpr3, Cd63, Pls1, Tedc1, Prnd, Aurka, Fchsd1, Spred1, Bmp7, Rab11fip5, Smc4, Mep1b, Ifngr2, Chtf18, Rrm2, Cenpe, Entpd2, Esm1, Plekhh1, Col4a1, Slc16a11, Ube2c, Tmem71,
Frmd6, Pck2, Akr1c18, Tacc3, Nes, Rhbdf1, Relb, Gask1b, Vps37c, Lpl, Arhgap11a, Sytl5, Casp12, Zfp704, Ckap2l, Arhgef9, Pkmyt1, Slc39a4, Anln, Nek4, Slc1a4, Arhgef2, Hmmr, Ermp1, Kif11,
Cdc25b, Srxn1, Fam114a1, Clint1, Desi2, Spag5, Tlr6, Wwtr1, Espl1, Acta2, Abr, Chmp4c, Castor2, Rhoc, Krt18, Iqgap3, Cenpf, Knl1, Kif20a, Ncapg2, Ggct, Dusp8, Dusp6, Klf6, Lyve1,
Ap3m2, Ncapg, Ect2, Tgfbr2, Cep55, Ophn1, Nt5e, Sectm1a, Lrrc8b, Trim2, Rbp1, Btg2, Mycn, Ajuba, Cavin2, Adam15, Slc6a8, Vnn1, Tpx2, Apln, Cdkn2c, Top2a, Aspm, Gvin-ps4, Ier5,
Tubb6, Tuft1, Plk1, Nuf2, Nrg1, Nos2, Kcnj2, H2-T11-ps, Npc1l1, Fscn1, Ehd4, Slc48a1, Eif2ak3, Bub1, Ralgds, Fabp4, Anxa2, Ccnb1, Slc16a1, Melk, Cavin1, Hmgcs1, Pcdh17, Uhrf1, Col4a2,
Golm2, Zbtb21, Ifi27l2b, Enc1, Adgrf1, Jund, Cyp4f16, Cdk1, Slc25a30, Cd200l1, Jcad, Sirpa, Shcbp1, Grhl1, Cpd, Rcan3, Uap1l1, Zfp773, Aurkb, Slpi, Lrrc24, Depdc1a, Ccnb2, Ckap2, Ccna2,
Mdfic, Mtmr11, Caprin2, Map4k4, Ttk, Icam2, Smc2, Dab2ip, Ctps2, Ndc80, Plekha1, Cyp2b13, Cav1, Bdh1, Arrb1, Kifc1, Psd4, Sel1l3, Cyp2a4, Ccdc34, Ifngr1, Kntc1, Smo, Rab34, Racgap1,
Msantd3, Chka, Igfbp1, Shc2, Kif4, Tlr1, Cd93, Mcam, Pgm3, Tceal8, Scamp5, Mpzl1, Pawr, Tff3, Dll4, Nck2, Bcl6b, Malt1, Galnt18, Ces2c, Cd36, Cdc20, Cdkn1a, Prkch, Ccnd1

Down-regulated or lower (250):
Fgl1, Sema3e, Ca11, Cspg5, Gnmt, Des, Tiam2, Homer2, Dmrta1, Mast3, Rabggta, Paox, Arhgap42, Polg2, Hectd2, Adk, Pbld2, Thrsp, Casp7, Cyfip2, Ecm1, Tifa, Colec11, Gpat4, Gucy1b1,
Gas2, Fn3k, Asl, Slc46a3, Galm, Rufy3, P4ha2, Rps4l, Ugt2b5, Cnmd, Rpp40, Mat1a, Plekhb1, Slc37a4, Klf15, Ntn1, Bmp5, Cyp2u1, Zfp445, Saa2, Etnppl, Tnfrsf11b, Cpsf4l, Steap2, N4bp2l1,
Crygn, Ifrd2, Inpp5a, Spag4, Bmf, Zfp992, Colec10, Wfdc1, Mmd2, Tcf21, Umps, A930033H14Rik, Mtss1, Spout1, Robo2, Pde3a, Tef, Rlf, Gucy1a1, Sox12, Angptl6, Ugt2a3, Ces1e, Gdf2, Ptgis,
Foxf1, Ednra, Cadm3, Tbc1d4, Dera, A930004D18Rik, Galc, Cyp2d34, Anxa8, 2300009A05Rik, Papln, Lurap1l, Hpse, Hhip, Serpine2, Mylk3, Efemp1, Rgs5, Or2ag2b, Dcn, Ggt5, Sult2a7, Cth, Paics, Mtmr10,
Slc2a4, Klf1, Ric3, Vmn1r-ps128, Ubap1, Prlr, Baat, Upp2, Afmid, Ccbe1, Uvrag, Zfp141, Eaf2, Mustn1, Ifitm1, Scarb2, Ngfr, Zfp993, Tk1, Glrx, Aspa, Madd, Pth1r, Rorc, Nrxn1,
Lrtm1, Cplane1, Cxcl12, Pecr, Cpne5, Ctnnbl1, Gm7463, Mcm10, Gm3788, Lama1, Slc13a2, Fbp1, Ccdc171, Apol9b, Nnmt, Narf, Adamdec1, Serpina4-ps1, Mamdc2, Dna2, Whamm, Ranbp3l, Gm7656, Park7, Mxi1,
Cygb, Helb, Gjc3, Cyp3a13, Ghr, Arvcf, Ablim2, Nr1h4, Tedc2, Tmem266, Adamts13, Csta2, Kcnt2, Slc17a1, Rspo3, Ces1b, Esrrb, Slc17a2, Dnase2b, Gtpbp4-ps1, Hhipl1, Nr1h5, Slc4a9, Mx2, Abi3bp,
Usp2, Tff1, Ces2a, Ano1, Jph1, Gpat2, Urad, Adra2b, Chpt1, Setdb2, Odad3, Clcn2, Gas1, Nsun7, Ciart, Col25a1, Fahd1, Kcnk5, Apol7a, Rpusd3, Saa1, Gm44911, Ndn, Dcxr, Cpa6,
Fam47e, Map2k6, Gna14, Hsd3b2, Nebl, Sntg2, Rerg, Oaf, Serpina11, Tspyl4, Lhx2, Ly6a, Dmac2, Iah1, Crp, Lefty1, Slc25a15, Syf2, Ntrk2, Igfbp5, C1ql4, Ntm, Trim80, Angptl2, Hes6,
Hlf, Obp2a, Sema3d, Kcnk10, Hgf, Rai2, Hand2, Asic5, Serpina3k, Recql, Olfm1, Pou2af2, Gem, Orm3, Etnk2, Eva1a, Gdf10, Vipr1, Slc25a51, Nfasc, Osbpl9, C8b, Retsat, Gm8941, Pank4

Study: GSE101818
